# Tcf3 KO mouse GSE26788 sample 1545

Organism: Mus musculus
Source: Enrichr library Gene Perturbations from GEO
Set type: genes differentially expressed after knockdown, knockout, mutation or overexpression of the named gene
Resource: http://www.ncbi.nlm.nih.gov/geo/

Up-regulated or higher (202):
Tmsb10, Speer1h, Hmgn5, Hscb, Cplx1, Drd3, Npffr2, Fgf8, 6720475J19Rik, Utp14b, Sdr42e1, Cftr, Fam171a2, Mavs, Dcps, Uqcrh, Glt8d1, Rpl26, Ndufb11b, D830030K20Rik, Cox6c, Dyrk1b, Nosip, Or2o1, Tubg2,
Rpl17, Dcaf12l2, BC026762, Prh1, Mast4, Mybbp1a, Guca1b, Timp4, Slc25a38, 2610524H06Rik, Krtap6-3, Acap3, Myom3, Ly6i, Angel1, Ccdc97, Fbxo5, Mex3a, Vegfb, Gsc2, Cdkn2c, Kcna7, 5031410I06Rik, Supt4a, Rps24,
Sprr2e, P2rx4, Gm5176, Ngb, Timm8b, Tatdn1, Mid1, BC051142, Gm4836, Hk3, Crebl2, Gsdmd, Atp7b, Ssty2, Pigq, Sack1h, Krtap5-1, Krtap16-3, Krtap5-4, Sebox, Tsr3, Ppp2r5b, Alyref2, 2410006F04Rik, Defa20,
Eaf2, BC061237, Elfn1, Gm3373, Eif4g3, mt-Nd4l, Cldn15, Zfp13, Or51s1, Rhox2a, Egfbp2, Rps8, Miip, Upf3a, Sts, Mtnr1b, Eva1b, Saa1, Sult1a1, Snrnp35, BC049762, Wdr46, Pif1, Krtap9-1, Itgb3,
AU022252, Prcp, Gipc1, Sec24c, Exosc2, Gnb3, Pcdhb18, Cfap418, Dgka, Slc66a2, Rab9, Htra2, Krtap4-6, Obox3, 2010204K13Rik, Prx, Or9s14, Wdr6, Krtap19-9a, Capn5, Ly6g5b, Selenom, Shc2, Sprr2b, Pcgf1,
Rsl24d1, Lrp5, Enox1, Tle6, Junb, Lars2, Hlf, Cadm4, Cd70, Adgra2, Mthfd1l, Smg9, Ptprz1, Irx4, Samd10, Clk3, Fscn3, P2rx2, Aars2, Fgl1, Cep128, Ugt2b34, Polr3k, Cmklr1, Fkbp2,
Gm5589, Lztr1, Ssbp4, H3f3a, Gas5, Dop1b, Rps27a, Ctrb1, Ccin, Or4d10b, Gdap1l1, Krtap6-1, Or6c74, Pigt, Tbl1xr1, Ybx1, Csf2ra, Prp2, Zfp473, Cct7, Gipc3, Tapbpl, Lgals1, Sprr2k, Prr5,
Snd1, Clstn3, Pop4, Sema6b, Rpl3, Krtap21-1, Fam174c, Hspa5, Pycr2, Frs3, Or5p80, BC089491, Naca, Bop1, Snapc5, Itga7, Tbc1d10c, Fam219aos, Mcts1, Actr1a, Psme3, 1700066C05Rik, Rpl35, Pin4, Sofu1,
S100a1, H1f8

Down-regulated or lower (397):
Rpl13a Mrto4 Angptl6 Rpl10a Npm1 Cd63 Fkbp8 Dctd Rpl13 Sfxn3 Cdk10 Morf4l1 Rpl8 Ints9 Smarca4 Ldb1 Rpl24 Rgs1 H2-K1 Polr2m Shisa5 Rbp1 Ifi47 Ifitm2 Mfng
Aldh1l1 Sumo2 Capns1 Atp5mj AY036118 Zfp985 Tie1 Arhgef1 Scarf1 Sh2b1 Psmb1 Trmt112 Rgl2 Ppm1g Mlst8 Emd Rpl19 Mcm5 Ndufa13 Cmtm7 Sri Ppia Rps16 Sil1 Rps14
Fnta Eif4b Tmem256 Nucleolin H2-Q4 Gnai2 Tpt1 Tgtp1 Pabpn1 Park7 Impa2 Pfkl Psma6 Nup62 Pdia3 Ppil1 Antkmt Med7 Krtcap2 Rps28 Tln1 Ndufa2 Cfl1 Cxxc1 Ly6e
Elovl1 A730063M14Rik Hsd17b10 Psmb8 H2-Q2 S100a13 Mrps35 Clec2d Ptbp1 Pcbd1 Gpx1 Zcchc7 Pfdn5 Ikbke H3c14 Rps11 Arl6ip4 Rps17 Hypk Tle5 Ergic3 Spr Hikeshi Rpl18 Rps18
Polr2l Trim44 H2-Ab1 Rpl10 Uba52 Ndufa5 Rab8a Srrm2 Man1b1 Gdi2 Calr Gabarapl1 Gtf3a Pdap1 Rhog Ptpn7 Adgrg1 Ipo13 Vamp8 Phb2 Rpl7 Il11ra1 Ccnd2 Arrb1 Ubald1
Erdr1x Atp5f1d Pkm Cdc42 Nfe2 Polr2j Mtfr2 Srsf1 Aldh2 Ctsz Aldoa Acadm Tmem259 Lamtor2 Abcg3 Cbfb Ptma Tmt1a2 Lcp1 Fau Egln2 Ctsw Ndufa3 Bola2 Rps6
F11r Slc25a28 Pfn1 Myl12b Capg Gm13777 Laptm5 Haus3 Rps29 Rpl36 Bace1 H2-Q1 Krr1 Ly6a Rps9 Rps10 Lgals9 Rpl5 Pnn Fus Serpina3g Arl3 Mrpl12 4930455C13Rik Ube2v1
Prr13 Procr Ubtf Smpd1 Rack1 Uqcrb Rpl38 Ubc Neat1 Nsfl1c Gm6607 Ly6c2 Nlgn2 Zfp692 Rpl23a Glipr1 E4f1 H2-T10 U2af1 Tmem40 Cmc1 Cd24a Rplp0 Pnp Rrn3
Sbsn Fmnl1 Cirbp Pfdn6 Grina Higd2a Ubb Psenen Zfp982 Micos13 Stk11 Idh3g Rpl36al Lyl1 Nubp2 Slfnlnc Ampd2 Mapk1ip1 Emp3 Tmem11 Mif Prdx2 Tbrg1 Pold1 Fermt3
Vat1 H2-T23 Selenon Tal1 Wdr83 Smyd2 Icam4 Ccnd1 Tap2 Gpsm3 Psmb10 Ss18 Zbtb12 Gm5331 Cox7b H2-Q5 Cd27 Hspa8 Ifitm1 Ppp2ca Dnajc7 Pdzk1ip1 Idh2 Rnaset2b Lzts2
Psmb4 Rpl37a Rpl32 Hint1 Gvin1 Gtf3c2 Dgcr6 Coro1a Rplp1 Elof1 Rps5 Cd74 Nmt1 Rpl39 Ctla2a Rps2 Rnf213 Gbp8 H2-D1 Psmb9 Prpf19 Flot1 Brd4 Rpl34 Ppdpf
Spg21 Pfdn1 Ak2 Npm3 Gpi1 Glrx5 Cdc37 Srgn Magoh Eef2 F2r Ipo9 Hcls1 Nt5c H2-Q7 Myl10 Hdgf Rplp2 Rpl15 Ppil2 Vti1b Actb Snhg20 Elp2 H2-Q10
Rab38 Eml2 Tecr Arpc3 Arpc1b Suclg2 Mrpl54 Zfp946 Mknk2 Adck2 Map4k4 Rnf40 Ctla2b Tnfaip2 Mast3 Il17ra Sun2 Bsg Psme1 Gbp4 B2m Atp5pd Asrgl1 Rps15 Scp2
Ca2 Ndufs2 Swi5 Ifitm3 Rpl29 Tsc22d1 Rbm10 Erg Vamp1 Tmem176a 1810008B01Rik Tmem176b Klf9 Ctsd Rcc2 Rasl2-9 Rpl28 Nupr1 Nlrc5 Eif3f Cradd Cox4i1 Pfdn2 Arf3 Orai3
Ran Zfp987 Hmox2 Kazald1 Lamtor4 Pim1 Rps15a-ps4 Keap1 H2-M2 Ralgds Rps3 Rpl37 Nop10 Uba7 Eif4a1 Aldh1a1 Dctn6 Cope AW112010 Rpl30 Ankrd10 Ifi27 6530406A20Rik Rps15a Acot7
Eef1b2 Hnrnpa1 Ptpn18 Edf1 Ftl1 Colq Rpl4 Cnbp Nme2 Slc16a2 H3c4 S100a6 Slc24a5 Tle2 Nsmce1 Rpsa Wdr1 Polr2h Slc25a27 H2-T13 Fam50a Irag2

Study: GSE26788
